Organism: Homo sapiens
Source: Enrichr library LINCS L1000 Chem Pert
Set type: genes differentially expressed after treatment with a drug or compound
Resource: https://clue.io/

Up-regulated or higher (52):
ZNF331, HERPUD1, BCAT1, HSPA1A, BHLHE40, HSPH1, HSP90B1, ASNS, CFB, CD55, TGFBI, PTGS2, CBLB, HLA-DQA1, CRISPLD2, IER5, IGKV1-5, TSC22D3, SPEN, HMGCS1, PSAT1, HMOX1, TRIB3, IGLV2-23, GNA15,
DDIT3, HSPA6, ARHGEF2, HYOU1, SLC38A2, CYTIP, XCL1, ADCY7, DNAJB9, CCR7, PROM1, XBP1, LYZ, HSPA5, UGDH, DCN, BAG3, MAN1A1, DDIT4, RASGRP1, DNAJB1, IGKV4-1, CHAC1, THBS2, IGLV3-19,
MTSS1, MANF

Down-regulated or lower (11):
CAV2 CBR3 CD9 CST1 FABP7 IFITM3 NEBL PFKP SERPINE2 TIPARP VGLL4

Set: LJP006 MDAMB231 3H-geldanamycin-10
